Organism: Homo sapiens
Source: Harmonizome dataset LINCS L1000 CMAP Signatures of Differentially Expressed Genes for Small Molecules
Set type: small molecule perturbation
Association: gene-small molecule associations by differential expression of gene following small molecule perturbation
Measurement: gene expression by L1000 assay

Increased expression (29):
- CP (ceruloplasmin)
- TMEM158 (transmembrane protein 158)
- MVP (major vault protein)
- CLC (Charcot-Leyden crystal galectin)
- S100A9 (S100 calcium binding protein A9)
- OLFM4 (olfactomedin 4)
- NRIP1 (nuclear receptor interacting protein 1)
- CFB (complement factor B)
- PSMD2 (proteasome 26S subunit ubiquitin receptor, non-ATPase 2)
- S100A8 (S100 calcium binding protein A8)
- HMGCS1 (3-hydroxy-3-methylglutaryl-CoA synthase 1)
- PRUNE2 (prune homolog 2 with BCH domain)
- GBP2 (guanylate binding protein 2)
- SC5D (sterol-C5-desaturase)
- HMOX1 (heme oxygenase 1)
- FGF13 (fibroblast growth factor 13)
- ZFP36L1 (ZFP36 like 1 zinc finger CCCH-type)
- GREM1 (gremlin 1, DAN family BMP antagonist)
- ECM1 (extracellular matrix protein 1)
- NEAT1 (nuclear paraspeckle assembly transcript 1)
- 1060P11.3
- GDF15 (growth differentiation factor 15)
- RGS4 (regulator of G protein signaling 4)
- LCN2 (lipocalin 2)
- SDCBP (syndecan binding protein)
- SST (somatostatin)
- H2AC6 (H2A clustered histone 6)
- ZNF91 (zinc finger protein 91)
- HSPA6 (heat shock protein family A (Hsp70) member 6)

Decreased expression (39):
- LPL (lipoprotein lipase)
- PDZK1 (PDZ domain containing 1)
- MKI67 (marker of proliferation Ki-67)
- DEPDC1 (DEP domain containing 1)
- LDHB (lactate dehydrogenase B)
- TGFBR2 (transforming growth factor beta receptor 2)
- KIF14 (kinesin family member 14)
- TOP2A (DNA topoisomerase II alpha)
- MBP (myelin basic protein)
- NEK2 (NIMA related kinase 2)
- CENPE (centromere protein E)
- AGR2 (anterior gradient 2, protein disulphide isomerase family member)
- CENPF (centromere protein F)
- KIF4A (kinesin family member 4A)
- ITPR1 (inositol 1,4,5-trisphosphate receptor type 1)
- CENPA (centromere protein A)
- PBK (PDZ binding kinase)
- NCAPG (non-SMC condensin I complex subunit G)
- PLAC8 (placenta associated 8)
- KIF20A (kinesin family member 20A)
- ALDH1A1 (aldehyde dehydrogenase 1 family member A1)
- DCN (decorin)
- RRP8 (ribosomal RNA processing 8)
- CCNA2 (cyclin A2)
- EFEMP1 (EGF-like fibulin extracellular matrix protein 1)
- ATAD2 (ATPase family AAA domain containing 2)
- BUB1 (BUB1 mitotic checkpoint serine/threonine kinase)
- DMD (dystrophin)
- KIF2C (kinesin family member 2C)
- THBS1 (thrombospondin 1)
- TNNC1 (troponin C1, slow skeletal and cardiac type)
- PDE8B (phosphodiesterase 8B)
- IFI44L (interferon induced protein 44 like)
- CEP55 (centrosomal protein 55)
- GADD45B (growth arrest and DNA damage inducible beta)
- NDNF (neuron derived neurotrophic factor)
- FOLR1 (folate receptor alpha)
- SRPX (sushi repeat containing protein X-linked)
- FLNB (filamin B)

Set: BRD-K44849676_-666_MCF7_24.0_h_10.0_um
